# Omeprazole-400 uM in DMSO-Rat-Primary rat hepatocytes-0.67d

Organism: Rattus norvegicus
Source: Enrichr library DrugMatrix
Set type: genes differentially expressed in rat or human cells and tissues after a compound
Resource: https://ntp.niehs.nih.gov/drugmatrix/

Up-regulated or higher (285):
Abcc2, Abcc4, Abcf1, Abcf2, Abhd2, Acox1, Acsl4, Acy1, Adh1c, Adm, Adsl, Afg3l2, Akr1a1, Akr1b15, Akr7a3, Alb, Amfr, Ampd3, Anxa5, Ap1ar, Ap2m1, Arl8b, Armcx3, Asns, Atp6ap2,
Atp6v0b, Atp6v1a, Atp6v1c1, B3GNT1, Bag3, Bri3, Bzw1, C17h6orf62-ps1, Cacybp, Canx, Casp7, Ccng1, Cdipt, Cdkn1a, Chac1, Chchd3, Chchd4, Chkb, Chmp5, Chordc1, Cltc, Cnn3, Cnot10, Cnppd1, Commd8,
Comtd1, Cox5a, Creg1, Creld2, Ctsl, Cyb5a, Cyp1a1, Ddit4l, Degs1, Dennd5a, Dgat2, Dnaja2, Dnajb9, Dnajc3, Dnase2b, Dot1l, Dstn, Dynll2, Eef1b2, Egln1, Eif2s1, Eif2s2, Eif4ebp1, Ephx1, Etf1,
Ewsr1, Exosc5, Fabp7, Fam120a, Fat1, Fkbp1a, Flna, Fosl1, G0s2, G6pd, Gabarap, Gars1, Gclc, Gclm, Gdi2, Glmp, Gpat4, Gpbp1, Gpnmb, Grn, Gspt1, Gsr, Gsta2, Gstp1, Gtpbp2,
Hadhb, Hbs1l, Herpud1, Hexa, Hif1a, Hip1r, Hmgcr, Hmox1, Hnrnpf, Hsd3b7, Hspa5, Hspa8, Hspb8, Ifrd2, Impact, Ip6k1, Isg20l1, Isyna1, Itgb1, Kcna2, Klf4, Kpna3, Krcc1, Kti12, L3mbtl2,
Lamtor1, Lamtor3, Lcn2, Ldha, Lgals3, Litaf, LOC103690178, Lsm14a, Ltv1, Maml3, Manf, Map2k1, Mapk6, Mat2b, Mgat4b, Minpp1, Mknk1, Mogs, Mrps18b, Mrto4, Msmo1, Mthfd2, Ndrg1, Ninj1, Nomo1,
Npm1, Nqo1, Ntmt1, Nudc, Orm1, Osbpl9, Oser1, Osgin1, Pacc1, Papola, Pcbp1, Pdcd2, Pdia4, Pef1, Pelo, Pgrmc1, Phb2, Pitpnb, Pitrm1, Plbd2, Plin3, Plk2, Plpp5, Pnpla2, Pole4,
Ppm1b, Ppp1r15a, Ppp1r3c, Prelid1, Prps1, Prr13, Psat1, Psmd2, Psmd5, Ptgr1, Ptpn11, Rab11a, Rab11fip5, Rab21, Rab5if, Rab6a, Rack1, Rad23b, Ran, Rbpms2, Reep6, RGD1565157, Rhoa, Rnf10, Rnf128,
Rnps1, Rpl10, Rpl10a, Rpl6, Rsbn1l, Rwdd4, Sars1, Scnm1, Sdcbp, Sec22b, Secisbp2l, Sephs2, Serp1, Sfpq, Skap2, Slc19a1, Slc20a1, Slc25a33, Slc38a2, Slc39a10, Slc3a2, Slc48a1, Slc6a9, Smim14, Sms,
Snrnp27, Snx2, Snx5, Sqor, Srsf5, Srxn1, Stbd1, Stmn1, Sypl1, Taldo1, Tbce, Tcp1, Tecpr1, Tgif1, Tgoln2, Timm10, Timm17a, Tmed2, Tmem134, Tmem147, Tmem150a, Tmem230, Tmem41a, Tomm20, Tpp1,
Trim27, Trir, Tsku, Tubb4b, Txn1, Txndc12, Uap1l1, Uba2, Ube2b, Ube2f, Ube2j2, Ube2z, Ubqln1, Ugdh, Ugt2b15, Uso1, Usp14, Vangl1, Vdac3, Vegfa, Vmp1, Vps11, Vps26a, Wars1, Wbp2,
Wdr12, Wdr45, Xpo1, Yae1, Yars1, Ybx1, Ybx3, Zc3h15-ps3, Zfp219, Zwint

Down-regulated or lower (315):
Prdx4, Sh3bgr, Sod2, Rbis, Ubl3, Plg, Atp5f1d, Cd14, Tpt1, Ndufa5, Psmb7, Khk, Pmvk, S100a16, Stap2, Nme2, Depp1, Slc2a2, Hrg, Serpina3n, Lias, Bkgd, Snrpel1, Asgr1, Lcat,
Tes, C9, Bnip3l, Fth1, Mrpl17, Pdk1, Selenow, Swi5, Eif5, C1s, Apoa5, Psme2, Tmem176a, Plat, Gamt, Mtarc2, C4bpb, Gc, Cops9, Nptxr, Acta2, Cxcl10, Tm4sf4, Nedd8, Cnp,
Cox7a2l, Pnrc1, Myadm, Hp, Map2k5, Pigr, Tsc22d1, Lhpp, Apoa2, Serpina3c, Dhrs1, Mrps16, Tram1, Mfge8, Lurap1l, Psma4, Emc3, Zfp36l1, Helz2, Irf7, Sult1e1, Insig2, Col18a1, Slc4a4, Serpinb9,
Sult1a1, Dync1li2, Dync1i2, Bcas2, Pecr, Ube2l6, Cldn3, Nap1l4, Cyp26b1, Rps11, Csrp1, C18h18orf32, Mtmr11, Rpl23, Znrf1, Sec11a, Pdia3, Mrps33, Usp5, Cyp2e1, Acadl, Pdcd6ip, Timm23, Fbxo7, Serpina10,
Pts, Vdac2, Atp5mc3, Tspan31, Psmb4, Cpb2, Nudt21, Carhsp1, Gstt3, Mif, Gbe1, Bsg, Slc16a3, Tacr1, Hadh, Psmb9, Tagln2, Cdh1, Nipsnap3a, Tmem205, RGD1561181, Cp, Park7, Btg2, Enpp3,
Aldh3a2, Pah, Rab17, Rnls, Popdc2, Rpl32, Rps8, Mgst1, Gstm1, Gsta3, Cyp3a18, Cebpd, Tmem223, Mrps12, Nfe2l2, Rnase4, Hcfc1r1, Cdc42, Lsr, Azgp1, Tmem14c, Psmd6, Cxxc5, Snw1, Cyp2c6, RGD1564906,
Tgm2, Auh, Apoa1, Psmb2, Cxcl1, Hmgn1, Micos10, Emc10, Slc22a18, Vps9d1, Atp5mc2, Sdhb, Nupr1, Alad, Rps19, Upb1, Mrfap1, Adora3, Ndufb11, F10, Gda, Calm3, Klf6, Acad8, Spp2,
LOC120101643, Manba, Mxd4, Smpd1, Trap1, Pck1, Psma2, Psme1, C4bpa, Acadm, Mrpl43, UGT1A6, Hprt1, Plpp2, Pgap6, Cd1d1, S100a10, Ccn2, Vps29, Serf2, Tpm4, Vtn, Kat2b, Clu, Jun,
Fabp1, Cd302, Ilk, Churc1, Dlc1, Cyp2c22, Irf1, Proc, Cxcl11, Acaa2, Dnpep, Ostf1, Rraga, Pttg1ip, Hmga2, Mal2, Dynll1, Cyp2c11, LOC100125365, Slc22a1, Adtrp, Cxcl16, Perp, Pon1, Haao,
Ppp1cc, Apoe, Dio3, RGD1565889, Immt, HSD3B, Copb2, Arhgap8, Tnfaip1, Itm2c, Sod1, Pkdcc, Ca3, Mrps14, Vamp5, Mgmt, Copz1, Hsd17b2, Sorbs2, Nrep, Ndufaf8, Rps10, Palm2akap2, Cideb, Yipf5,
Arf4, Psma5, Pdlim1, Gnb1, Mrpl16, Ang, Ndufa3, Agrn, Selenop, Dram2, Pnp, Srd5a1, Slc31a2, Psma6, Nipsnap1, Rbbp7, Ei24, Slc25a3, Stat3, Rarres2, Rbp1, Ndufb8, Pfdn5, Selenof, Pkp2,
Pacsin3, Sub1, Psmb3, Urah, Ube2r2, Mrps23, Apcs, C13h1orf115, Sox4, Calm2, Ethe1, Itih3, Usp18, Prdx2, LOC100910973, Atp5pb, Gldc, Sptbn1, Uqcrc2, Tubb5, Gadd45a, Cr1l, Sar1b, Cdo1, Mgat1,
Mpc1, Furin, Rhoc, Lamp1, Selenbp1, Fgb, Glul, Tbca, Mrps5, Wdr1, Psmb10, Enc1, Ldhal1, Rps15
